Gene list: 17beta-estradiol_mouse_thymus_GSE2889_ligand:155
Species: Mus musculus
Database: Enrichr library Ligand Perturbations from GEO
Study: GSE2889
Set type: genes differentially expressed after treatment with a ligand
Resource: http://www.ncbi.nlm.nih.gov/geo/

Up-regulated or higher (307):
Hadha, Stk25, Lifr, Dynlrb1, Cyba, Eef2, Patz1, Spop, Cd52, Ifi27l2a, Fabp5, Erdr1x, Gpsm3, Ifngr1, S100a8, Rps15, Cstb, Epc1, Ctsl, Hnrnpl, Ap2m1, Ccl5, Trgv3, Pcbp2, Psme2,
Gm2710, Mmp2, Ly6d, H2ac23, Irf7, Hsp90b1, Cmip, Spats2, Luc7l3, Prxl2b, Bptf, Hexb, Ccl21a, Hmgb2, Hdgf, Ifi30, Myb, C1qc, Man2a1, Rpl7, Prrc2a, Isg20, Crip3, Psmd2, Ear2,
Tcf25, Scd1, Ctsb, Hnrnpa3, Tmem134, Apobec3, Rag1, Hmga1b, Vcam1, Rps6-ps4, Psmb9, Lpl, Tpr, LOC100044627, Rpl36a, Cd27, Cst3, Notch1, Trav9d-3, Igkv6-23, Thy1, Cfl1, Ctsa, Pld3, Bcl11b,
Tmsb10, Fkbp5, Csde1, Cd3g, 6430706D22Rik, Cfp, Hba-a2, Rps29, Gpx1, Txnip, Hmgb1, Psmb8, Ddit4, AW112010, Itm2c, P4hb, Sp1, Trgv1, Cbr2, Fkbp8, Rtn4, Tcf7, Capns1, Gm4076, Sqstm1,
Xist, Gm10709, Actg1, Mta1, Rere, Slc46a2, Psmb10, Ctsd, Laptm4a, Tyrobp, Lsp1, Trgv4, Nudt3, Alyref2, Tomm34, Selplg, Gm6402, Ftl2-ps, Itm2b, Zfp36l1, Ikzf1, Lamp2, Ftl1, Atp1b3, H2-K1,
H2-Ab1, Rbm3, Ero1a, H2-Eb1, C1qb, Set, Ngp, D17H6S56E-5, Fth1, Krt18, Ltb, Cd3e, Supt16, Gnai2, Mknk2, Lgals9, Cd4, Rpl41, Wnk1, Rps2, Actb, Eef1g, Arid1a, Nucleolin, Rpl37rt,
Abcg1, Pdcd5, Rpl8, Pdia3, Rpl31-ps12, Rplp2, Prss16, Myo18a, Sf1, Tgfb1, Cxcl12, Gm3579, Sp3, Coro1b, Gm10335, Tcra, C3, Ddx6, Psap, Pdcd4, Pabpn1, Sec24c, Zmynd8, Ctsc, Hnrnpu,
Man1a, Rcc2, Slc3a2, Tuba1b, Desi1, H2-Q7, Tle5, Bsg, GM19558, Selenow, Csnk1g2, Ccl25, Nrip1, Ifitm3, Pax1, Cd74, Kat6a, Dcn, Gas6, Srgn, Numa1, H2-D1, Il2rg, LOC100503055, Slc40a1,
Smarca4, Lgals3, Safb, Tsc22d3, E430024C06RIK, Sprr2a2, Gpi1, Tbata, Rheb, Fus, Tmbim6, Macroh2a1, Fasn, Arpc2, Spint2, Srsf5, Selenop, Ctsz, Itm2a, Acadvl, Mpeg1, Ddx3x, Mgp, Cxcr4, Rpl31-ps17,
Grn, Myh9, 2700079J08Rik, Gatad2b, Laptm5, Itgb2, Tnrc6b, Abca1, Krt8, Vps4b, Tmem131l, Arhgap45, Pfn1, Ypel3, S100a9, Rac1, Rpl4, Lgals3bp, Vcp, 3930401B19Rik, Ppp4c, Snrnp70, S100a11, Apoe, Copa,
Cbl, H2-Aa, Atp8a1, Plac8, Polr2a, Tap2, Rps23, Cltc, Ptbp1, Dnajc7, Fam117a, Anxa5, Ccni, Qrich1, B2m, Fcgbp, Eif5a, Ets1, Brd2, Sat1, Lrp10, GM3601, Ctnnb1, Gm16374, Ucp1,
Sgpl1, Ly6a, Cd53, C1qa, Malat1, Vim, Gpr108, Atp5f1b, Hp1bp3, Pltp, 1200016E24RIK, Zfp36l2, Rpl39, Birc5, Actn1, Rhoa, Rpl23a, Tra2b, Atp5pf, 1200015M12Rik, Ptp4a2, Usp5, Arhgdia, Ube2v1, Perp,
Fxr2, Naca, Shisa5, Rhob, Enpep, Nedd4, Gm13430

Down-regulated or lower (293):
Atp5mj, 2410004B18Rik, Stk26, Selenoh, Pclaf, Acat2, Akr1b1, Ankrd46, Anp32b, Anxa2, Ap3s1, Arpc3, Asf1b, Atl2, Atp5f1c, Atp5mc3, Atp5mk, Atp5pd, Atp6ap2, Aurka, AY036118, Banf1, Bud31, Cacybp, Capza1,
Casp2, Cbfb, Ccna2, Ccnb2, Ccnd3, Ccng2, Ccr9, Cct2, Cct3, Cct5, Cct6a, Cct8, Cd3d, Cd8b1, Cdca7, Cdk1, Cdk2, Cdk2ap1, Cep20, Chchd1, Chordc1, Chtop, Cks1b, Cks2, Clic1,
Cnn2, Cnot6, Cntrob, Cops3, Cops9, Cox4i1, Cox6a1, Cox7a2, Cox7a2l, Cpne1, Crip1, Cse1l, Ctss, Cyb5a, Cyrib, Dek, Dmac1, Dnaja1, Dnajc15, Dnajc8, Dnajc9, Dntt, Dock2, Dut, Dynll1,
Eef1e1, Eif1, Eif1b, Eif3d, Eif3e, Eif3i, Eif4a2, Elob, Ets2, Ezh2, Fdps, Fen1, Fignl1, Gimap1, Glcci1, Gm10221, Rps18-ps6, Gm10268, Gm10269, Gm12481, GM19974, Gm5526, Gm5805, Gm6788, Gm7334,
Gm8225, Gm9790, Gmfg, Gmnn, Gpbp1, Gsk3a, H2ax, H2az1, H2az2, Hat1, Hdac1, Hint1, Hmgcs1, Hmgn1, Hnrnpll, Hprt1, Hscb, Hspa5, Hspa8, Hspe1, Hsph1, Idi1, Immp1l, Kdm3a, Kdg4,
Lamtor3, Lbr, Ldha, Ldhb, Lgals1, LOC100048552, LOC100503721, LOC381765, LOC630855, Lrrc42, Lrwd1, Lsm3, Mad2l1, Magoh, Mbnl1, Med30, Mfge8, Mrpl58, Mrps14, Mrps33, Mrto4, Myl6, Naa38, Ndufb11, Ndufb4,
Ndufb9, Nedd8, Nme2, Nop10, Npc2, Npm3-ps1, Nup160, Nup37, Nup62, Nusap1, Nutf2, Oaz1-ps, Ociad1, Oser1, Ostc, Paip2, Pank3, Pbk, Pcna, Pdcd10, Pdcd6, Pebp1, Phb2, Phpt1, Pin1,
Pnp, Polr1h, Polr2d, Polr2j, Polr2k, Ppp1ca, Ppp2ca, Prc1, Prdx1, Prdx5, Prim1, Prpf8, Psma2, Psma7, Psmb5, Psmb6, Psmb7, Psmc3, Ptprcap, Rab8a, Rack1, Ran, Rap1b, Rgcc, Rgs10,
Rgs14, Rmnd5a, Rpa3, Rpl10a, Rpl11, Rpl12, Rpl13a, Rpl14, Rpl14-ps1, Rpl17-ps9, Rpl18, Rpl19, Rpl21, Rpl22, Rpl27, Rpl27a, Rpl28, Rpl3, Rpl34, Rpl35, Rpl35a, Rpl36, Rpl37a, Rpl38, Rpl7a,
Rplp0, Rplp1, Rps10, Rps11, Rps12, Rps16-ps2, Rps24, Rps25, Rps27a, Rps27l, Rps27rt, Rps3, Rps7, Rps8, Rps9, Rpsa, Rrm2, Sar1b, Sash3, Sdhb, Sec61g, Selenof, Selenok, Selenot, Sft2d1,
Sin3b, Skp1, Slbp, Slc25a3, Slc38a2, Snrnp27, Snrpc, Snrpd2, Snrpe, Snrpg, Snu13, Sptssa, Sqle, Srsf2, Srsf7, Stmn1, Sub1, Taf9, Tcl1b3, Tfam, Tfdp1, Thoc6, Timm23, Tipin, Tiprl,
Tma7, Tnfrsf4, Tomm5, Top2a, Trim59, Tuba1a, Uba52, Ubald1, Ube2s, Uqcrc2, Uqcrfs1, Uqcrh, Vbp1, Vdac3, Wdr45b, Xlr4c, Ywhah, Ywhaz
